CPC010 VCAP 24H-vorinostat-10.0
Homo sapiens, Enrichr library LINCS L1000 Chem Pert

Set type: genes differentially expressed after treatment with a drug or compound
Resource: https://clue.io/

Up-regulated or higher (156):
ABCG4 ACAT2 ADAMTS7 ADCYAP1 ADH5 AKR1C2 AKR1C3 ALAS1 ALDH18A1 ALDH3A2 ALDOB ALMS1 ANGPTL2 ANKRA2 ANP32A ANXA11 AP1G2 APBA1 APIP APLNR APLP1 APMAP APOE ARF3 ARHGAP28
ARL4C ASIC2 ATG10 ATP2B1 ATP5MJ ATP6V0E1 ATRX ATXN7L1 AURKA AVP BAP1 BBIP1 BEST2 BID C11orf71 C1orf35 C1QB C6orf62 CA12 CA5BP1 CACNA1D CACNA1I CACNB2 CADM4 CALM1
CAMKK2 CCDC144A CCDC59 CCNA2 CCT6A CDK10 CDKN2A CEP85 CFH CHIT1 CHMP6 CHRDL1 CLASP2 CLEC16A COL1A1 CORO1A CPNE3 CTSS CXCR6 CYP2A7 DAG1 DAP DDX52 DHRS12 DMTN
DNAH3 DNAH6 DNAJC22 DNMT3L DPM2 DPM3 DYNLL1 DYRK1B E2F3 ECEL1 EDEM2 EGFR EIF2D EIF4G3 ELP4 EMG1 EPCAM EPHA3 FAM13B FAS FOXC2 FOXN1 FRS2 FSHB GADD45A
GDF10 GHR GLI2 GNAI3 GNB5 GNL2 GOLGB1 HLA-DRA HSPH1 IKBKB ISYNA1 ITGA8 ITGB3 KAT7 KHDRBS3 LAMB4 LGALS4 LOC100508797 LOC220594 LSM14A MAP3K4 MELK NOTCH1 NPAS2 NPHP4
NPY NR2F6 NUSAP1 PCDH1 PLXND1 PMPCA PNKP PNLIPRP2 PPIL2 PPP6R1 PRCP PRKCQ PRPH PRY PTK2B RAB3GAP2 RFC5 SIRT3 SLC17A7 SPAG7 ST3GAL6 SYTL2 TAF7L TMEM230 TMEM97
TMT1A VWA7 WASHC3 WWC2 ZC3H7B ZNF586

Down-regulated or lower (161):
AASDHPPT, ABCE1, ACSBG1, ACSL5, ACTB, ACTR2, ADAMTS6, ADCY1, ADD3, ADGRE5, AGER, AGK, AGPAT5, AKAP9, AKT1, ALDH3B1, ALPK1, AMH, ANXA2P3, AQP9, ARHGAP25, ASGR1, ASGR2, ATP2A3, ATP2C1,
AURKA, B3GALT1, B4GALT7, BAD, BAZ2A, BICD2, BLOC1S1, BRAP, BTN3A1, C2CD2, CAD, CALY, CAMK2G, CAND2, CASP3, CCDC81, CCL17, CD24, CD44, CDC27, CDKN2D, CDV3, CES3, CHD7, CLCA1,
CLIC3, CLINT1, CNOT6, COL5A1, CR2, CRIPT, CRISP3, CRLF2, CROCC, CSGALNACT2, CTRB2, CYP1A1, CYP2A7P1, CYTH2, DAXX, DEGS1, DIAPH1, DPYD, DSP, DUSP3, DUSP4, EAF2, ECPAS, EED, EFCAB14,
EGFL7, EIF1, EIF3G, ELK4, ERLIN1, FBLN2, FGFR2, FTSJ1, G6PC2, GDI2, GLOD4, GNA11, GPR161, GPR25, GYG2, HDLBP, HMBS, HNRNPH2, HR44, HSD17B12, HSPA1A, IFNA14, IGHM, IL17RC, INF2,
ING1, ITIH4, KCNJ13, KCNJ14, KLK8, KNG1, LILRB3, LINC00652, LINC01565, LYRM1, ME2, MNAT1, MOG, MTFR1, MVB12B, MYBL2, MYL9, NAV2, NFX1, NPAS2, NR4A2, NRCAM, NRP1, NUDT21, NUP133,
NUP210, NUP93, OXCT1, P2RY13, PAFAH1B1, PAH, PLEKHH3, PPP1CA, PRR16, RB1, RBPMS, RETSAT, RFX5, RHOG, RIDA, RPAP1, SHB, SLC25A46, SMNDC1, SNCA, SPTAN1, SRC, STAT5B, TAF6, TG,
TIMM17B, TMEM242, TRAPPC6A, TRIB1, TUBB6, UBE2L6, UBE3B, VPS72, YRDC, ZNF783, ZNHIT2
